# FYN

Organism: Homo sapiens
Source: Enrichr library LINCS L1000 CRISPR KO Consensus Sigs
Set type: genes differentially expressed after knockdown, knockout, mutation or overexpression of the named gene
Resource: https://maayanlab.cloud/sigcom-lincs/#/Download

Up-regulated or higher (245):
A2M, ABCB1, ACTA2, ACVR1B, ACYP1, ADGRE5, ADGRL2, AKAP12, ALDH1A1, ALDH1A3, AOC1, ASF1B, ASRGL1, ATP10B, ATP5MC1, BAMBI, BBOX1, BLVRB, BST2, BTG3, CASP10, CBX1, CCL4, CCNB1, CCND2,
CD14, CDC45, CDH1, CDH2, CDH3, CEACAM1, CEACAM5, CEACAM6, CEACAM7, CENPX, CEP57, CFH, CFI, CLDN7, CLINT1, COL3A1, COL5A2, CP, CRABP1, CTSB, CTSH, CXADR, CXCL1, CXCL2, CXCL3,
CXCL8, CYCS, CYFIP2, DACH1, DCXR, DDX10, DEFB1, DHFR, DLK1, DTL, DTX4, EDN3, EEF1A2, EIF4A3, EIF5A, ELF3, ENPP2, EYA2, FBP1, FEN1, FSTL1, FUCA1, FUS, GABRE, GALNT6,
GATA2, GINS2, GLUL, GNAS, GNE, GPD1L, GPRC5A, GPX2, GSTP1, GTF3A, HEATR1, HEPH, HGF, HIC2, HLA-DMA, HLA-DQA1, HMGCS1, HMMR, HOXB6, IDH2, IFI27, IFI44, IFI44L, IFI6, IFIT1,
IFITM1, IGFBP2, IGFBP5, IL17RB, ISG15, ISL1, ITM2C, JPT1, JUP, KCNJ2, KDELR3, KIF15, KIF20A, KLF10, KLHL9, KLK8, KRT13, KRT19, LAMA4, LAMB1, LGALS3, LMO2, LOXL2, LSM1, LXN,
MAB21L1, MAST2, MCM2, MCM4, MCM5, MCM6, MELK, METRN, METTL9, MMP9, MRPL12, MRPL57, MTHFD1, MUC16, MX1, MXRA5, MYBL2, MYH10, NASP, NCAM1, NDUFA3, NDUFA6, NDUFB1, NES, NME4,
NPTX2, NT5DC2, OLFML3, PAK1, PCLAF, PCNA, PCOLCE, PDGFD, PDGFRA, PDLIM2, PDLIM3, PDZK1IP1, PEG3, PFKFB3, PGAM1, PGF, PIN1, PLA2G2D, PLAT, PLEKHJ1, POLE2, PPP1CA, PROM1, PRSS12, PSD3,
PTN, PTPRD, PUDP, QPRT, RAB15, RAB21, RAB40B, RARRES1, RBP1, RBPMS, RFC3, RGS4, RGS5, RNASEH2A, RPS4Y1, RRM2, RTN2, SAMD4A, SCAND1, SCGB1D2, SCGB2A1, SDF2L1, SELENOP, SERPINA1, SERPINB1,
SERPINH1, SHCBP1, SIVA1, SLC1A1, SLC25A11, SLC27A2, SLC2A10, SLC35G2, SLC6A14, SNX11, SNX7, SPARC, SPARCL1, SPON1, SPRY1, SPRY4, STC2, SUB1, SYBU, SYNE2, SYT17, TBX3, TCN1, TENT5A, TK1,
TMPO, TMPRSS4, TMSB15A, TNFSF10, TNNT1, TNS3, TOP2A, TPX2, TRIM24, TRIP13, TSPAN1, TSPAN13, TWIST1, TYMS, U2AF1, UBE2S, UBR7, VCAN, VDAC3, ZWINT

Down-regulated or lower (244):
ABCC4, ABHD4, ADAT1, ADH1B, ADH5, AGA, AGO3, AGRN, AHCYL1, ANKRD10, AP1S2, APH1A, APIP, APOD, APOLD1, ARHGAP15, ASF1A, ATN1, ATP2C1, AXL, BAG2, BAG3, BAG6, BAX, BEX4,
BHLHE41, BIRC2, BIRC3, BTG1, C2CD2, CA2, CACNA1A, CADM1, CALML5, CAMK2N1, CAPN7, CCDC91, CCN3, CCP110, CCR7, CD1D, CD55, CEMIP, CEP350, CEP70, CHAC1, CHD1L, CHD7, CHI3L2, CLDND1,
CLEC2B, CLEC2D, COL15A1, COL4A5, COMMD3, COQ8A, CRYBG1, CTNNAL1, CTSZ, CXCL11, CYLD, CYP1B1, DAD1, DCAF8, DDIT4, DOCK9, DSE, DSP, DYNLT1, EFHC1, ELF5, EPB41L4B, EVI2A, EXT1, F13A1,
FABP4, FAM13B, FBXL14, FBXO28, FLG, FYN, GAPDH, GOLT1B, GREM1, GSDME, HEBP2, HECA, HMGN5, HPS5, HTATIP2, IFT122, IL7R, INSM1, IPO13, IRS2, ITGA6, JARID2, JCHAIN, KCNN2, KIF1B,
KIF5B, KLF9, KLHL21, KRAS, KRT14, KYAT3, KYNU, LEF1, LMBRD1, LMO3, LPXN, LRIG1, LRRC8D, LTBR, LTF, LY96, MAGEA1, MAGEA12, MAGEA3, MAGEA6, MAK, MAL, MBP, MCCC1, ME2,
MICAL2, MINK1, MMD, MMP1, MORC4, MT1X, MTF2, MXI1, MYO6, NACC2, NBPF10, NEDD4L, NOTCH2, NPC1, ODC1, PAPSS1, PDCD4, PDGFA, PEA15, PERP, PHF10, PIEZO1, PIGB, PLA1A, PLCB3,
PLEKHA5, PLEKHB1, PLEKHM1, PLP1, PLPP3, POGK, POLG2, POLR3C, PPOX, PPP3CA, PRDX6, PRKAR2B, PRUNE2, PSAT1, PSMB1, PSMF1, PTER, PWP1, PXDC1, RBM34, RDH14, RELB, REV3L, REXO2, RGS1,
RHOBTB3, RIOX2, RMDN1, RNF146, RORA, RPS6KA2, RRS1, RTCA, SCARB2, SCG5, SDC4, SELL, SERPINB2, SERPINE2, SHTN1, SLC16A6, SLC30A1, SLC31A2, SLC38A1, SLC43A3, SLC7A11, SLC7A5, SMAP1, SMURF2, SNAI2,
SOD2, SPOCK2, SRD5A1, SRPK2, SSX1, ST18, SYNJ2, TBC1D8, TCP1, THBD, THBS1, TJP2, TLK2, TMEM14B, TMEM45A, TNFAIP8, TOMM34, TOX3, TPD52L1, TPD52L2, TPTE, TSC22D1, TSPYL1, TSPYL4, TULP4,
TUT7, TXNDC9, UAP1, UBE2E3, UBR4, UPF3A, VAMP8, VAT1, WASF1, WASHC4, WTAP, YBX3, YWHAZ, ZBTB35, ZFAND1, ZHX2, ZIC1, ZNF395, ZNF652
